# Climbazole

Organism: Homo sapiens
Source: Enrichr library Proteomics Drug Atlas 2023
Set type: proteins whose abundance changes after treatment with a compound
Resource: https://www.nature.com/articles/s41587-022-01539-0

Up-regulated or higher (149):
ABHD2, ADGRF1, ALKBH6, AP4S1, ARHGAP11A, ARHGEF4, ASF1B, ATF1, ATP13A2, ATP5PF, BMPR1A, CA8, CALM2, CAPZB, CCDC57, CCNYL1, CDC25B, CDCA3, CENPH, CEP57, CFAP410, CIAO2B, CKM, CLDND1, CLOCK,
CMC1, CORO2A, CRIM1, CRYM, CTDSP1, CYP24A1, CYP51A1, DENND4A, DHRS2, DHRS3, DIPK1A, DNAAF2, DNAH5, DNM1L, DZIP3, ELF3, ELF4, ELFN1, ELL3, ESAM, FAM76A, FAM89A, FBXO5, FDFT1, FGFBP1,
FNIP1, GALNT10, GGACT, GIN1, GINS4, GLI2, GPRC5B, GTF3C6, HACD2, HAUS7, HLA-F, HMBOX1, HNRNPU, IGF1R, IGFN1, ISCA2, ITGB3BP, KCTD12, KLHL29, LEPROTL1, LOXL2, LSM3, MAP2, MARCKS, MAZ,
MGLL, MIGA2, MKX, MNT, MTPAP, MUS81, MZT2B, NAV3, NCAM1, NCOR1, NDRG2, NFU1, NMU, NR1D2, NR2C2AP, OTUD3, PCBD1, PDCD2L, PFDN4, PFKFB1, PFKFB4, PIGA, POLR3H, PPP1R14C, PRKX,
PSRC1, PTMA, PTMS, RBAK, RBPJL, RCN2, RFWD3, RGS12, RNF26, RPGR, RPL3, RPLP2, SATB2, SCD, SCLT1, SERPINC1, SEZ6L2, SH2B3, SLC12A8, SLC1A3, SLC23A2, SMAD3, SNRPB2, STARD4, SYAP1,
TATDN2, TIAM1, TIMCC, TMSB10, TNNC2, TOP1MT, TPM3, UNC13D, WDR90, YY1AP1, ZBED5, ZNF121, ZNF24, ZNF317, ZNF33A, ZNF414, ZNF431, ZNF484, ZNF552, ZNF652, ZNF721, ZNF888, ZRANB1, ZSCAN25

Down-regulated or lower (143):
TGFBR1, LMO4, TM7SF2, PRDM11, CCDC112, ABCF1, TAB3, KIF21B, VGF, NPHP4, TTLL4, TMEM64, KRIT1, ATP7B, CLSTN3, APOE, PDCD7, UBE2E2, KIF13A, CRISPLD2, ICAM5, FAM53C, HMGCR, SHPRH, ERBB3,
CHST14, EIF2B4, ZNF469, CCDC9, TYK2, ASB7, PRKCQ, GCH1, KIAA0825, FANCB, PDE4DIP, PPIE, CARD19, METRNL, NOTCH3, JUN, FTL, SUGCT, ATP5IF1, ZNF561, SLC30A6, INHBA, SPIRE1, ZNF445, MCFD2,
GEMIN8, GRAMD4, ARHGEF35, UBXN8, PTPRU, BRWD3, RIPK4, MKNK2, CTSV, ENPP5, TMEM185B, BSDC1, ERICH5, RASSF3, NBEAL1, EMC4, EPB41L5, MID1IP1, EMC3, DOP1A, GXYLT1, LCP1, HMOX1, ABCA13, BCLAF3,
DMTF1, ATP6V0C, KIAA0513, SESN2, TVP23C, BRD10, FBXL4, RAB12, SIDT2, NDUFA11, KANK3, OSMR, ZNF691, MRNIP, ZNF324, GATD1, TMEM248, HECA, ENO1, CALU, PEG10, HYPK, TM7SF3, TPM4, SNX33,
ABCC5, SNX24, DYNLT3, MAX, RABAC1, TTC39A, IGSF8, PRICKLE3, GREB1, AXIN1, SLC38A7, MYL3, MAFF, C4BPA, LRP10, ADCY10, SESN1, ZNF776, FTH1, CUEDC1, MIMS2, SUCO, DTX2, YOD1, RAB33B,
CLCN6, ALPK3, TMEM177, MAN2C1, ANKRD13C, BID, GPRC5C, PLEK, SLC16A6, TCEA3, ARHGAP23, CDKN1A, FBXL2, UNC80, ABHD4, FRS2, DSE, PRG4
